Organism: Homo sapiens
Source: Enrichr library LINCS L1000 Chem Pert
Set type: genes differentially expressed after treatment with a drug or compound
Resource: https://clue.io/

Up-regulated or higher (154):
ABCC4, ACP3, ACSL3, ADAM10, ADI1, AFF1, AOC1, APOD, ARG2, ASPM, ASS1, AURKA, BAG3, BBX, BTG2, CANX, CCNB2, CCNG1, CCNG2, CD14, CD9, CDC25B, CDH1, CDK19, CEACAM1,
CEACAM6, CEBPD, CENPE, CERS6, CHN1, CHORDC1, CKS2, COBL, COBLL1, CRABP1, CRELD2, CRYZ, CTBP2, CX3CL1, CXCL13, DCN, DEFB1, DENND1B, DIAPH2, DLGAP5, DNAJA1, DNAJB1, DNAJB6, DPT, DSG2,
ECHDC2, EFCAB14, EGF, EGFL6, ERBB4, FAS, FGFR2, FLRT3, FNBP1, FTH1, FXR1, FZD5, GAS1, GLUL, GNAI1, GNLY, GOLM1, GPC3, GPM6B, GPNMB, HACD3, HPGD, HSD17B11, HSP90AB1, HSP90B1,
HSPA1A, HSPA4L, HSPA6, HSPA8, HSPB8, HSPD1, HSPE1, HSPH1, IDO1, IL1RN, IQCE, ITM2C, JMJD6, KLHDC10, KLK11, KNG1, KRT19, LGALS2, LUM, MAL, MAOA, MAOB, ME1, MKI67, MMP12,
MSMO1, MYB, MYO5C, NCOA1, NEBL, NEDD4L, NR4A2, NUSAP1, NXN, ORM1, OSBPL2, P4HA2, PAK4, PCBD1, PIK3R3, PLA2G2A, PRAME, PTGDS, PTGER4, PTPRK, QPRT, RAD21, RCN1, RGCC, S100A8,
SCUBE2, SELENOP, SELENOW, SERPINA3, SERPINF1, SIK1, SLC12A7, SLC27A2, SLC2A3, SLC5A3, SLC6A14, SNX3, SOD2, SOS1, SPON2, SPR, STK26, TOP2A, TSPAN13, TSPYL5, TUBB6, UBE2J1, USP3, VNN1, WFS1,
YKT6, YPEL5, ZNF292, ZNF331

Down-regulated or lower (132):
- ACADM (acyl-CoA dehydrogenase medium chain)
- ACADVL (acyl-CoA dehydrogenase very long chain)
- ALCAM (activated leukocyte cell adhesion molecule)
- ALDH1A3 (aldehyde dehydrogenase 1 family member A3)
- AMDHD2 (amidohydrolase domain containing 2)
- AMIGO2 (adhesion molecule with Ig like domain 2)
- ASPH (aspartate beta-hydroxylase)
- AXL (AXL receptor tyrosine kinase)
- BGN (biglycan)
- BST2 (bone marrow stromal cell antigen 2)
- CALML5 (calmodulin like 5)
- CCDC85B (coiled-coil domain containing 85B)
- CCN1 (cellular communication network factor 1)
- CCN2 (cellular communication network factor 2)
- CCND1 (cyclin D1)
- CCNE2 (cyclin E2)
- CD36 (CD36 molecule (CD36 blood group))
- CIRBP (cold inducible RNA binding protein)
- COL9A3 (collagen type IX alpha 3 chain)
- CRLF1 (cytokine receptor like factor 1)
- CXCL12 (C-X-C motif chemokine ligand 12)
- CYTH1 (cytohesin 1)
- DCLK1 (doublecortin like kinase 1)
- DHRS2 (dehydrogenase/reductase 2)
- DLC1 (DLC1 Rho GTPase activating protein)
- DLX2 (distal-less homeobox 2)
- DRAP1 (DR1 associated protein 1)
- DUSP6 (dual specificity phosphatase 6)
- EIF4EBP1 (eukaryotic translation initiation factor 4E binding protein 1)
- EIF5A (eukaryotic translation initiation factor 5A)
- EMP1 (epithelial membrane protein 1)
- ENPP1 (ectonucleotide pyrophosphatase/phosphodiesterase 1)
- EPHA2 (EPH receptor A2)
- EPS8 (EGFR pathway substrate 8, signaling adaptor)
- ETV1 (ETS variant transcription factor 1)
- F2RL1 (F2R like trypsin receptor 1)
- F3 (coagulation factor III, tissue factor)
- FAM216A (family with sequence similarity 216 member A)
- FHL2 (four and a half LIM domains 2)
- FOSL1 (FOS like 1, AP-1 transcription factor subunit)
- GADD45B (growth arrest and DNA damage inducible beta)
- GALE (UDP-galactose-4-epimerase)
- GART (phosphoribosylglycinamide formyltransferase, phosphoribosylglycinamide synthetase, phosphoribosylaminoimidazole synthetase)
- GATA6 (GATA binding protein 6)
- GATM (glycine amidinotransferase)
- GNAS (GNAS complex locus)
- GREM1 (gremlin 1, DAN family BMP antagonist)
- GRIA2 (glutamate ionotropic receptor AMPA type subunit 2)
- HBEGF (heparin binding EGF like growth factor)
- HES1 (hes family bHLH transcription factor 1)
- HMGA2 (high mobility group AT-hook 2)
- ID1 (inhibitor of DNA binding 1)
- ID2 (inhibitor of DNA binding 2)
- ID4 (inhibitor of DNA binding 4)
- IER2 (immediate early response 2)
- IER3 (immediate early response 3)
- IFRD2 (interferon related developmental regulator 2)
- INHBA (inhibin subunit beta A)
- IPO4 (importin 4)
- JUN (Jun proto-oncogene, AP-1 transcription factor subunit)
- KLF10 (KLF transcription factor 10)
- KLF6 (KLF transcription factor 6)
- KRT17 (keratin 17)
- LAMA3 (laminin subunit alpha 3)
- LGR5 (leucine rich repeat containing G protein-coupled receptor 5)
- LIG1 (DNA ligase 1)
- LMCD1 (LIM and cysteine rich domains 1)
- LMNA (lamin A/C)
- LRRC17 (leucine rich repeat containing 17)
- LY86 (lymphocyte antigen 86)
- MAFF (MAF bZIP transcription factor F)
- MARCKS (myristoylated alanine rich protein kinase C substrate)
- MCL1 (MCL1 apoptosis regulator, BCL2 family member)
- MCM5 (minichromosome maintenance complex component 5)
- MET (MET proto-oncogene, receptor tyrosine kinase)
- MFAP2 (microfibril associated protein 2)
- MRPL40 (mitochondrial ribosomal protein L40)
- MTHFD1 (methylenetetrahydrofolate dehydrogenase, cyclohydrolase and formyltetrahydrofolate synthetase 1)
- MTHFD2 (methylenetetrahydrofolate dehydrogenase (NADP+ dependent) 2, methenyltetrahydrofolate cyclohydrolase)
- MYC (MYC proto-oncogene, bHLH transcription factor)
- MYO10 (myosin X)
- NEFL (neurofilament light chain)
- OSBPL10 (oxysterol binding protein like 10)
- PAFAH1B3 (platelet activating factor acetylhydrolase 1b catalytic subunit 3)
- PCNA (proliferating cell nuclear antigen)
- PEX11A (peroxisomal biogenesis factor 11 alpha)
- PHLDA1 (pleckstrin homology like domain family A member 1)
- PHLDA2 (pleckstrin homology like domain family A member 2)
- PLAU (plasminogen activator, urokinase)
- PLAUR (plasminogen activator, urokinase receptor)
- PLK2 (polo like kinase 2)
- PMEPA1 (prostate transmembrane protein, androgen induced 1)
- PNP (purine nucleoside phosphorylase)
- POLD4 (DNA polymerase delta 4, accessory subunit)
- POLE2 (DNA polymerase epsilon 2, accessory subunit)
- PRSS2 (serine protease 2)
- PRSS3 (serine protease 3)
- PTX3 (pentraxin 3)
- RBP1 (retinol binding protein 1)
- RFTN1 (raftlin, lipid raft linker 1)
- RGS4 (regulator of G protein signaling 4)
- RRS1 (regulator of ribosome synthesis 1)
- S100A2 (S100 calcium binding protein A2)
- SCG2 (secretogranin II)
- SCG5 (secretogranin V)
- SERPINB2 (serpin family B member 2)
- SERPINE1 (serpin family E member 1)
- SERPINE2 (serpin family E member 2)
- SLC20A1 (solute carrier family 20 member 1)
- SMAD7 (SMAD family member 7)
- SNAI2 (snail family transcriptional repressor 2)
- SOAT1 (sterol O-acyltransferase 1)
- SOX9 (SRY-box transcription factor 9)
- SPOCK1 (SPARC (osteonectin), cwcv and kazal like domains proteoglycan 1)
- SPRY2 (sprouty RTK signaling antagonist 2)
- SRPX (sushi repeat containing protein X-linked)
- STX1A (syntaxin 1A)
- TFF1 (trefoil factor 1)
- TGFB1 (transforming growth factor beta 1)
- THBS1 (thrombospondin 1)
- TIMP4 (TIMP metallopeptidase inhibitor 4)
- TIPARP (TCDD inducible poly(ADP-ribose) polymerase)
- TM4SF1 (transmembrane 4 L six family member 1)
- TNC (tenascin C)
- TNFAIP3 (TNF alpha induced protein 3)
- TNFRSF12A (TNF receptor superfamily member 12A)
- TSC22D2 (TSC22 domain family member 2)
- UPP1 (uridine phosphorylase 1)
- VEGFC (vascular endothelial growth factor C)
- VGLL4 (vestigial like family member 4)
- VSNL1 (visinin like 1)
- WNT5A (Wnt family member 5A)

Gene list: LJP006 HS578T 24H-geldanamycin-10
